CRCGN014_HEPG2_3H:C17
Homo sapiens, Harmonizome dataset Carcinogenome Chemical Perturbation Carcinogenicity Signatures

indole 40.2 um perturbation at 3 h in HEPG2 (Carcinogenome)

Set type: small molecule perturbation
Association: gene-small molecule perturbation associations by differential expression of gene following small molecule perturbation
Measurement: gene expression by L1000 assay

Increased expression (48):
INPP4B, MLLT11, CXCL2, HERC6, ABCC5, LCN2, GPATCH8, KCNK1, BACE2, CIAO3, HOXA10, DYRK3, AMDHD2, CEP57, MYLK, SYNE2, DDIT4, P4HTM, IKZF1, EPHB2, EVL, AXIN1, NR1H2, FCHO1, NOTCH1,
RRS1, JADE2, CHMP6, RAP1GAP, DNMT3A, ST3GAL5, CCDC86, GNAI2, CYTH1, SAA2, DEFB1, ADRB2, FOSL1, AGPAT2, SCML2, ANO1, GLI3, GOLM1, ANKRD49, SSBP2, NME4, INSIG1, DHX58

Decreased expression (37):
NGRN, CDC20, TM9SF3, ST6GALNAC2, SLC35F2, CAB39, CCNB2, ZNF586, YTHDF1, AURKB, PCNA, FOXJ3, NRIP1, HTRA1, LOC124907782, TCTN1, WDR7, CSK, OXA1L, TICAM1, ITFG1, AKAP8, TSPAN4, FOS, SFT2D2,
NR2F6, IRX4, ESRP2, AGL, FGFR4, MYO1F, PRAF2, TRIP13, GPR176, ERBB2, VOPP1, PIK3R4
